# Egr2 Peripheral Naïve Influenza GSE49366 1

Organism: Mus musculus
Source: Enrichr library RNAseq Automatic GEO Signatures Mouse
Set type: genes differentially expressed between conditions of a GEO RNA-seq study

Up-regulated or higher (250):
Acsl6, Adam19, Adam8, Adap2, Adgrg1, Ago4, AI607873, Alpk1, Angptl2, Anln, Anxa11, Arhgap19, Arhgap21, Arid5b, Arnt2, Aspm, Atp6v0c-ps2, BC035044, Bcl11a, Blnk, Brca1, Btg3, Ca8, Camp, Capn5,
Ccdc38, Ccl9, Ccnb1, Cd22, Cd8a, Cdk2ap1rt, Cemip2, Cenpe, Cenpf, Cenph, Chst13, Clec4e, Cmtm8, Cnksr1, Coa7, Commd5, Cpne2, Cse1l, Csrnp1, Cxcr2, Cyfip1, Dars2, Dclk2, Dennd4a, Dgkg,
Cit, Diaph3, Diras2, Dll1, Dnm3, Dscaml1, Dusp14, E2f7, E2f8, Ergic2, Ero1b, Etnk2, Eya1, Fam20a, Fam241b, Fancm, Far2, Foxp3, Gabarapl1, Gatm, Gfpt2, Gfra1, Gja5, Gm10110, Gm10518,
Gm11889, Gm12112, Gm12928, Gm13092, Gm13378, Gm13835, Gm13841, Gm14292, Gm14414, Gm15501, Gm15744, Gm1818, Gm20422, Gm28043, Gm28437, Gm33707, Gm5148, Gm5446, Gm5687, Gm6750, Gm8210, Gpr141, Gpr25, Gpr4, Gpr84,
Grk3, Grk5, Grn, Gvin-ps4, Gvin2, H2ac23, H3c2, Hacd4, Hck, Hdc, Helz2, Hk3, Cpd, Htr7, Ighg2c, Ighv1-36, Ighv1-42, Ighv1-58, Ighv1-62-2, Igkv17-127, Igkv3-7, Igkv4-63, Il17f, Il1a, Il1b,
Il1rn, Irf5, Itgb2l, Jun, Kcnc3, Kcnk6, Kdm3b, Kif11, Kif14, Kif18b, Kif20a, Kif4, Lamc1, Lilrb4b, Lpgat1, Lrrk1, Ly6i, Map3k19, Metrnl, Mmp19, Mmp25, Mpeg1, Mrpl22, Mtfr2, Mx2,
Naip6, Nanp, Nckipsd, Nek2, Nlrc4, Nol4l, Noxred1, Ear2, Nrg4, Nsl1, Nuak2, Oas1g, Oasl1, Ogfrl1, Pakap, Pank1, Pax5, Pclaf, Pde1c, Phka1, Phlpp2, Pif1, Pik3ap1, Pik3cd, Pik3r6,
Pilra, Pilrb1, Pira1, Pirb, Plagl1, Plcg2, Pld4, Plxnc1, Pnp2, Ppfibp2, Prc1, Prkcg, Proser2, Racgap1, Rasa4, Rasal2, Rasd1, Rasgrp3, Rhd, Rassf4, Rnf213, Rnf214, Rnf26rt, Rps8, Rrbp1,
Rtl8a, Rtl8b, Rtl8c, Runx2, S1pr5, Scd1, Scpep1, Septin10, Sgo2a, Sh2b2, Sh3pxd2b, Sh3tc1, Siglec1, Slc11a1, Gda, Slc43a1, Slc49a3, Slc8a2, Sned1, Spag5, Specc1, Srgap1, Srgap3, Stxbp6, Syk,
Synpo2, Tacc3, Tbc1d2, Tbc1d31, Tbc1d8, Tfec, Themis2, Thyn1, Tlr9, Tmem67, Tnfaip2, Tns3, Top2a, Tpx2, Trarg1, Trbv16, Trem3, Trim30c, Txk, Ube2c, Vamp3, Vav2, Wdfy4, Zbp1, Zbtb46

Down-regulated or lower (250):
Pgap3, Gm3571, Slc9a2, Krt5, Rpf2, Gm10051, Pfn1, Cryba1, Zfp950, Polr1c, Herc1, Shld1, Olfm2, Bacc1, Tk2, Ppox, Surf1, Nsmce1, Mtln, Mien1, B3gat3, Morn3, Fyb1, Slc30a3, Lamtor2,
Exosc6, Mcoln3, GM20721, Tex264, Egr2, Gm5239, Wnt5a, Ptpn18, Bloc1s2-ps, Antxr1, Gm3724, Dusp23, Hspb7, Pet100, Spr, Srf, Tmem9, Gm10243, Rps18, Rplp2, Krt83, Rpl28-ps1, Bbs9, Kansl2-ps, Slx1b,
Rps11, Gm6170, Anxa11, Coq5, Ndufa13, Haghl, Rps15, Rpl19-ps11, Gm13316, Cthrc1, Cdc40, Rpl35a-ps2, Syde1, Cap2, Rps2-ps11, Cpe, Ier3ip1, Pgk1-rs7, Actn2, Ado, Gm5763, Rpl35a-ps3, Crygc, Rps8-ps1, GM10038,
Adrm1b, Gm8623, Trav13d-3, Slc25a29, Yipf3, GM43796, Trim2, Klk8, Ppm1j, Rpsa-ps12, Crybb1, Kcnn4, Rps18-ps3, Twf2, Cryba4, Gm9843, Rps14, Acadsb, Trbv2, Rpl19, Galnt9, Setd6, H2ac8, Pmepa1, Trbv13-2,
Wdr45, Cd3d, Gja8, Fdps, Ovca2, Dlk1, Micos13, Rpl18, Slc41a3, Celf4, B330016D10Rik, Cd247, Bpgm, Trbv13-3, Uba52rt, H4c17, Csn2, Rpl8, Cfap157, 2310011J03Rik, Krt6a, Mlph, Rps16, Cryga, Eif3h,
Sp6, Gm8164, Rpsa, Cygb, Ankrd13d, U2af1l4, Tzmp1, Arpc5, Ubb-ps, Cldn4, Trav8-2, Ptprcap, Fam234a, Clstn3, Fbl-ps2, Grcc10, Hsbp1, Gm15427, Lias, Gm10073, Stx1a, Rab6b, Cryaa, Gm14165, Timp2,
Atox1, Sptbn2, Gm10275, A430033K04Rik, Vamp5, Camsap3, Gm9670, Emc4, Wscd2, Myrip, Stx4a, Wap, Rps27, Oaz1, Neil2, Rps28, Trir, Col20a1, Gm10709, Cyp4a31, GM21738, Rpl18a, Gm4149, Trappc1, Cct5,
Gm10247, Pax6, Mfge8, Pde3a, Rpl35a-ps4, Tnxb, Crygd, Gdi1, Rpl9-ps7, Ndufa11b, Col5a1, Mtmr11, Cryba2, Gm17455, Rpl10-ps3, Lat, Speg, Tomm6, Adamts1, Rps13-ps1, Gm6394, Prdm4, Pop1, Lama3, Gm11307,
Gm15421, Dlg4, Crygb, Mus81, Rpl36, Anapc11, Rabac1, Scrt1, Prkag2, Slc16a2, Crygf, Sp110, Crybb3, Prrg1, H2aj, Timm17b, Rpl18-ps1, Gm7019, Rplp1, Gm43110, Patj, Cox7c, Trav3-3, Lck, Abtb3,
GM17305, Rpl36-ps3, Cdhr4, Rpl38, Bbln, Rbmxl2, Gm9703, Gm13552, Atp5mf, Ccn2, Cryge, Nans, Rps21, Rnf217, Rpl35a-ps6, B4galnt1, Cox5b-ps, Topors, Rps10, Xndc1, Anp32a, Drc12, Izumo1r, Trav7d-4, Adgra2

Study: GSE49366
